LJP008 HT29 24H-entinostat-0.37
Homo sapiens, Enrichr library LINCS L1000 Chem Pert

Set type: genes differentially expressed after treatment with a drug or compound
Resource: https://clue.io/

Up-regulated or higher (44):
SDC2, QPCT, H1-0, TUBA1A, BASP1, GALNT6, ATP2B4, NRCAM, CST6, PCP4, CAMK2N1, AKR1B1, SEL1L3, PLAU, DPYSL2, MMD, ITGB1BP1, CREB1, FN1, ANGPTL2, CLTB, WNT5A, RETREG1, NIBAN1, SLC16A3,
PXDN, CADM1, TGFA, TNS3, IDS, CCDC92, ADGRG6, WDTC1, CRELD2, MAN1A1, TSPAN4, PNMA2, SLC75A1, STOM, GLRX, GNG11, CAV1, LTA4H, ID3

Down-regulated or lower (23):
MECOM DDX21 TRIB2 POSTN EPN2 IL33 MSLN POLR1D SPON1 IGF1 PUF60 TFF1 MYCL LRRN3 TDO2 ASS1 HPGD CH25H SLC27A2 ENPP2 TP53 FGFR2 MYCBP
